# BA-94-PX65_0.01uM

Organism: Homo sapiens
Source: Harmonizome dataset NIBR DRUG-seq U2OS MoA Box Gene Expression Profiles
Set type: drug perturbation
Association: gene-drug perturbation associations by differential expression of gene following drug perturbation
Measurement: gene expression by RNA-seq

Dose=0.01uM, Olanzapine, Dopamine D2 Antagonists;5-HT2A Inverse Agonist;ADRA1B gene inhibitor targeting ADRA1B, CHRM5, DRD2, HTR2A (Novartis, 135398745)

Increased expression (4):
- KRT18 (keratin 18)
- AKR1B15 (aldo-keto reductase family 1 member B15)
- SLIRP (SRA stem-loop interacting RNA binding protein)
- RPP21 (ribonuclease P subunit p21)

Decreased expression (2):
TMEM53, PSORS1C1

Link: https://pubchem.ncbi.nlm.nih.gov/compound/135398745
